Organism: Homo sapiens
Source: CM4AI KOLF21J CRISPRi Gene Perturbation Atlas, Harmonizome

Up-regulated genes (276):
OVGP1, SIGLEC10, SLC12A8, CCNB3, CCDC13, SP6, LCNL1, SPDEF, ORC3, TM4SF1, CST11, TM4SF19, MST1, MYH2, MUC6, SKP2, CPLX1, IL17C, PLLP, FAM209B, HSBP1, MROH2A, CFP, BLM, DDC,
VEGFD, ADCY10, SLFN14, DYNC2LI1, LGALS9, PCGF1, QKI, PLVAP, B3GNT8, EIF3M, IL9R, DDN, PON3, WWC3, PSMA6, SKA2, TMSB15C, ZFYVE19, NCOA1, SLC25A41, OPN5, NOP16, EIF4EBP1, ZMIZ2, NOAZFP,
DYNLL1, FAM9B, SLC28A1, PCDHB11, REXO2, FGFR4, FBXL22, RASSF10, FXN, CELA3A, UPK3B, ADAMTS14, DZANK1, CDC42EP5, TMEM171, TENT5C, MRTFA, MTMR4, CIDEA, STMND1, MYT1L, SPI1, CCDC152, ADGRE1, LY6K,
SEPTIN9, RASD1, OR2A7, RALGDS, SPATA31G1, CEP295, FOXG1, CD22, CA7, INSYN2B, TMEM245, CMPK2, RAD51AP2, WDR44, TMEM267, EPO, YIPF7, NEK3, PSCA, TM4SF20, IKZF1, QSOX2, ACSF2, CARNS1, FRS3,
TLCD5, RGCC, FAM86B2, C19orf38, TPPP2, THAP10, IFITM10, HABP4, LY6L, CLEC19A, PLA2G4D, ANXA2R, PRDM1, RUBCNL, PON1, DACT2, LDHB, MAPK8IP1, DRICH1, ITGB7, HJV, RIIAD1, TMED9, HIF3A, ACOT2,
PSMC3IP, SCARF2, LIPJ, MYPN, PSKH2, PCDH9, DHX57, GGT6, ATP5MC3, SPRR2F, RNF17, MPIG6B, ERVV-2, PNMA6F, TCAF2, DSC1, SLC44A3, FOXN4, ADAMTSL1, ADGRE2, EXTL1, MDGA2, ZNF215, SH2D6, ZFP36,
GSTA1, MIA, LOC124902436, FER1L6, SAPCD1, VMO1, DNASE1L2, NUPR1, LCN15, SMCO1, DSG1, VKORC1, IVD, PTH2, KLK4, DBH, FXYD3, TMIGD3, POP1, ANXA1, PBDC1, CNTF, GPR20, MSC, DLG1,
SULT1A3, LETM2, PTGDR, KDSR, SLC39A5, PCDH12, FAM240C, KLHDC1, GJA9, KRT19, NR4A2, MIXL1, CLDN9, ARTN, ATOH8, EIF3D, ASB4, TSHZ1, SPPL2B, DCAF12L2, SRPK3, C7, SLCO1C1, DZIP1, PRPH,
PKLR, IFIT2, PNPLA1, PTCH2, FAM161B, CSAG3, TENT5D, RAN, BMP6, PNMA5, CTRB1, IL1B, PARL, GPR150, TBX21, ANKRD40, ADGRD1, VTN, PARVG, RERGL, KCNS1, AKR7A3, FPR1, FOXM1, LRRC3,
TNS3, GGN, KATNAL1, PEX6, CPAMD8, FKBP1C, PBRM1, HRH4, C19orf53, NELFCD, ADTRP, DAW1, PARP16, GOLGA6A, SLC9A2, F11, CMPK1, EDN2, RNF150, VAPB, CSF1R, PLB1, GPC6, TOR1AIP1, SPATA46,
RIPK3, ZBTB42, SFXN1, TEX19, CRYBB3, SMPDL3B, JCHAIN, ECM1, SLC27A5, HLF, ISG20, AVPR1B, TBX15, GOLGA6L2, PCDHB13, YTHDC2, CFAP61, DGAT2L6, KLK15, KCNJ9, GJB5, ILF2, CD8A, COX6A2, OVOL1,
SLC39A8

Silenced gene: UACA
